Set: Auranofin_NCI-H2122
Species: Homo sapiens
Database: Harmonizome dataset Tahoe Therapeutics Tahoe 100M Perturbation Atlas
Description: Auranofin perturbation in NCI-H2122 cell line (Tahoe Therapeutics)
Set type: drug perturbation
Association: gene-drug perturbation associations by differential expression of gene following drug perturbation
Measurement: gene expression by RNA-seq

Increased expression (100):
NAMPT, CXCL8, VIM, SLC38A1, KRT17, PTGS2, SPARC, HSP90AB1, KDM6A, FAM13A, SERPINE1, ATP1B1, RAB8B, RPS16, MAP4K4, CD44, RNF145, KLF7, HSP90AA1, BTAF1, ISG15, ZNF292, CRIM1, DDX1, NEDD4,
DPYD, LDHA, RUNX1, SLC39A8, NOP58, SQSTM1, AKT3, QKI, TXNRD1, USP3, ARID4B, KMT2E, PABPC1, RABGEF1, FDPS, FTH1, PMAIP1, ARL6IP5, HNRNPU, RPLP2, NFKBIA, HIF1A, PLAU, LAMB3, EIF3A,
KTN1, LIMS1, YWHAG, CALR, RB1CC1, PIAS2, SOD2, HSPH1, FXR1, MMAB, FBXL13, TCERG1, PTPRJ, CDC73, ERBIN, ASCC3, TNIP1, TBK1, CD55, PSMD14, UQCRB, RPL12, PACS1, ATP11A, HMGA2,
MEF2A, ATP13A3, SERPINE2, PCBP2, COL6A3, MXD1, TPM3, POU2F1, RPS25, KMT2C, NCKAP1, STAT3, HIVEP2, FAM168A, CCNL1, FRYL, JAK1, FNBP1L, NAP1L1, LRRFIP2, RPL23, EGFR, RND3, MORF4L2, EPS8

Decreased expression (100):
- LMO7 (LIM domain 7)
- PDE4D (phosphodiesterase 4D)
- ITGA2 (integrin subunit alpha 2)
- MYO1E (myosin IE)
- ANXA2 (annexin A2)
- FN1 (fibronectin 1)
- AHNAK (AHNAK nucleoprotein)
- RORA (RAR related orphan receptor A)
- ATOSA (atos homolog A)
- SAMD4A (sterile alpha motif domain containing 4A)
- NPEPPS (aminopeptidase puromycin sensitive)
- AGAP1 (ArfGAP with GTPase domain, ankyrin repeat and PH domain 1)
- MGAT5 (alpha-1,6-mannosylglycoprotein 6-beta-N-acetylglucosaminyltransferase)
- BACE2 (beta-secretase 2)
- YWHAZ (tyrosine 3-monooxygenase/tryptophan 5-monooxygenase activation protein zeta)
- PITPNC1 (phosphatidylinositol transfer protein cytoplasmic 1)
- GAPDH (glyceraldehyde-3-phosphate dehydrogenase)
- PDE10A (phosphodiesterase 10A)
- PRELID2 (PRELI domain containing 2)
- WARS1 (tryptophanyl-tRNA synthetase 1)
- SVIL (supervillin)
- IFI16 (interferon gamma inducible protein 16)
- IMMP2L (inner mitochondrial membrane peptidase subunit 2)
- USP53 (ubiquitin specific peptidase 53)
- LRBA (LPS responsive beige-like anchor protein)
- KDM2A (lysine demethylase 2A)
- ZMYND8 (zinc finger MYND-type containing 8)
- MYCBP2 (MYC binding protein 2)
- VMP1 (vacuole membrane protein 1)
- HSP90B1 (heat shock protein 90 beta family member 1)
- MAML2 (mastermind like transcriptional coactivator 2)
- TMTC2 (transmembrane O-mannosyltransferase targeting cadherins 2)
- ITPR2 (inositol 1,4,5-trisphosphate receptor type 2)
- DOCK5 (dedicator of cytokinesis 5)
- MBD5 (methyl-CpG binding domain protein 5)
- ZNF217 (zinc finger protein 217)
- GOLGB1 (golgin B1)
- STAU1 (staufen double-stranded RNA binding protein 1)
- CTNNB1 (catenin beta 1)
- INTS6 (integrator complex subunit 6)
- LRCH3 (leucine rich repeats and calponin homology domain containing 3)
- SETD5 (SET domain containing 5)
- CDCP1 (CUB domain containing protein 1)
- TM4SF1 (transmembrane 4 L six family member 1)
- SND1 (staphylococcal nuclease and tudor domain containing 1)
- S100A10 (S100 calcium binding protein A10)
- BPTF (bromodomain PHD finger transcription factor)
- FNIP1 (folliculin interacting protein 1)
- LOC112694756 (uncharaterized LOC112694756)
- DSCAM (DS cell adhesion molecule)
- RAD51B (RAD51 paralog B)
- GPRC5A (G protein-coupled receptor class C group 5 member A)
- FOXO1 (forkhead box O1)
- CEMIP (cell migration inducing hyaluronidase 1)
- KANSL1 (KAT8 regulatory NSL complex subunit 1)
- ZSWIM6 (zinc finger SWIM-type containing 6)
- KIAA1217 (KIAA1217)
- GPC6 (glypican 6)
- ENO1 (enolase 1)
- TMEM41B (transmembrane protein 41B)
- KLF5 (KLF transcription factor 5)
- PRKCA (protein kinase C alpha)
- MBNL2 (muscleblind like splicing regulator 2)
- TRPC4AP (transient receptor potential cation channel subfamily C member 4 associated protein)
- MAML3 (mastermind like transcriptional coactivator 3)
- RNF213 (ring finger protein 213)
- LRRFIP1 (LRR binding FLII interacting protein 1)
- ZFAND3 (zinc finger AN1-type containing 3)
- ERRFI1 (ERBB receptor feedback inhibitor 1)
- CBFA2T2 (CBFA2/RUNX1 partner transcriptional co-repressor 2)
- CDK12 (cyclin dependent kinase 12)
- RBM47 (RNA binding motif protein 47)
- CDC42BPA (CDC42 binding protein kinase alpha)
- ANKHD1 (ankyrin repeat and KH domain containing 1)
- TRA2A (transformer 2 alpha homolog)
- SMYD3 (SET and MYND domain containing 3)
- RAB11FIP1 (RAB11 family interacting protein 1)
- BASP1 (brain abundant membrane attached signal protein 1)
- MAGI2 (membrane associated guanylate kinase, WW and PDZ domain containing 2)
- MED13L (mediator complex subunit 13L)
- MCL1 (MCL1 apoptosis regulator, BCL2 family member)
- DTNA (dystrobrevin alpha)
- GRAMD1B (GRAM domain containing 1B)
- PTMA (prothymosin alpha)
- OSMR (oncostatin M receptor)
- ATRN (attractin)
- TNRC6B (trinucleotide repeat containing adaptor 6B)
- CYTH1 (cytohesin 1)
- EXT1 (exostosin glycosyltransferase 1)
- AK1 (adenylate kinase 1)
- BTBD9 (BTB domain containing 9)
- SMG1 (SMG1 nonsense mediated mRNA decay associated PI3K related kinase)
- CEACAM6 (CEA cell adhesion molecule 6)
- ITCH (itchy E3 ubiquitin protein ligase)
- ANKRD12 (ankyrin repeat domain 12)
- ABL2 (ABL proto-oncogene 2, non-receptor tyrosine kinase)
- ABHD17C (abhydrolase domain containing 17C, depalmitoylase)
- BIRC6 (baculoviral IAP repeat containing 6)
- NBEA (neurobeachin)
- NEBL (nebulette)
